Gene list: LJP009 HA1E 24H-KIN236-10
Species: Homo sapiens
Database: Enrichr library LINCS L1000 Chem Pert
Set type: genes differentially expressed after treatment with a drug or compound
Resource: https://clue.io/

Up-regulated or higher (25):
AKR1B10, CALCA, CYBA, DCLK1, DNAJC12, EZR, FAS, HOXC6, IDE, IGFBP2, IL1R2, MAGED1, ME1, NMU, PRKCZ, QPCT, RBM47, S100A12, SERPINB9, SLC37A4, STIMATE, TBC1D9B, TFF3, TSPAN13, UGCG

Down-regulated or lower (40):
ALDH1A3, ANXA1, AUTS2, AZGP1, CDH3, DKK3, EFEMP1, EIF5, EIF5A, FILIP1L, FNBP1L, GBP1, GBP2, ID3, IER3, IGFBP3, INHBA, ITGAV, KRT7, LSM5, MAFF, MYL9, NEFH, NPDC1, NTAQ1,
PBX3, PLOD2, PTPRK, RBMS1, RGCC, SERPINE1, SERPING1, SLC39A8, SLC5A3, SPOCK1, SULF1, THBS1, TNS1, TPM1, WSB1
